Organism: Homo sapiens
Source: Enrichr library LINCS L1000 Chem Pert
Set type: genes differentially expressed after treatment with a drug or compound
Resource: https://clue.io/

Up-regulated or higher (37):
- PMP22 (peripheral myelin protein 22)
- PNLIPRP2 (pancreatic lipase related protein 2 (gene/pseudogene))
- APMAP (adipocyte plasma membrane associated protein)
- NR2F6 (nuclear receptor subfamily 2 group F member 6)
- APOC4 (apolipoprotein C4)
- NOS3 (nitric oxide synthase 3)
- CYP3A43 (cytochrome P450 family 3 subfamily A member 43)
- NFATC3 (nuclear factor of activated T cells 3)
- TBC1D31 (TBC1 domain family member 31)
- ADH5 (alcohol dehydrogenase 5 (class III), chi polypeptide)
- RARB (retinoic acid receptor beta)
- NOSIP (nitric oxide synthase interacting protein)
- PHKB (phosphorylase kinase regulatory subunit beta)
- ABCD1 (ATP binding cassette subfamily D member 1)
- COL1A1 (collagen type I alpha 1 chain)
- PMPCA (peptidase, mitochondrial processing subunit alpha)
- APOE (apolipoprotein E)
- HEBP1 (heme binding protein 1)
- BRCA2 (BRCA2 DNA repair associated)
- HLA-DOA (major histocompatibility complex, class II, DO alpha)
- ITGB3 (integrin subunit beta 3)
- BIRC2 (baculoviral IAP repeat containing 2)
- CD244 (CD244 molecule)
- DENR (density regulated re-initiation and release factor)
- ST3GAL6 (ST3 beta-galactoside alpha-2,3-sialyltransferase 6)
- HLF (HLF transcription factor, PAR bZIP family member)
- AURKA (aurora kinase A)
- VAV3 (vav guanine nucleotide exchange factor 3)
- TBXA2R (thromboxane A2 receptor)
- CALM1 (calmodulin 1)
- CDC40 (cell division cycle 40)
- MELK (maternal embryonic leucine zipper kinase)
- CARMIL1 (capping protein regulator and myosin 1 linker 1)
- BBX (BBX high mobility group box domain containing)
- CORO1A (coronin 1A)
- ASGR2 (asialoglycoprotein receptor 2)
- HLTF (helicase like transcription factor)

Down-regulated or lower (13):
NPRL3, INPP5B, DTNA, YRDC, ABHD6, KERA, HAVCR1, IFRD1, AHCYL2, PLSCR2, MCTP1, HTR3A, HUS1

Set: CPC008 PC3 6H-ncgc00167097-01-10.0
